# HSPA1B

Organism: Homo sapiens
Source: Enrichr library LINCS L1000 CRISPR KO Consensus Sigs
Set type: genes differentially expressed after knockdown, knockout, mutation or overexpression of the named gene
Resource: https://maayanlab.cloud/sigcom-lincs/#/Download

Up-regulated or higher (245):
FXYD3, SFRP1, TARP, LEF1, PCMTD2, SELENBP1, PLEKHA1, CACNA1D, MAGEA1, RND3, TFF3, GALNT7, MKNK2, MXI1, AQP3, TLE4, TMED9, TRIM22, PTCH1, GPM6B, SPRR1B, LYST, ELANE, LSM5, GNAS,
ACSL6, C1S, IL32, MT1HL1, GZMA, ALAS2, RRAGD, RETREG3, CALML5, FBXW7, ARG1, AHSP, LTF, CXCL13, ABCA12, ABLIM1, EIF5B, GRIA2, PPL, RELB, AMACR, IFITM1, CH25H, ISG15, PTPRZ1,
BMP2, ITK, RUNX3, MICAL3, KRT15, CLCN3, DNAJC7, UBE2H, MAP4K4, WNT5A, NUDT9, S100A7, PACSIN2, CD27, WDTC1, NPIPA1, IRS2, LYPD3, NEBL, F12, SMPDL3A, DSG1, NFIB, MT2A, KRT14,
STOM, MX1, AKAP9, DRAM1, SLC26A3, MMP9, SORBS2, RABEP2, KLHL24, CCL19, GABARAPL1, S100A14, UPF3B, ZNF750, PRAME, NFATC3, CX3CL1, DAXX, CA2, HSPB1, MT1X, CRYBG1, RASA4, CYP4F3, ALCAM,
FGF13, NFAT5, SLC6A8, FKBP11, BEX3, POU2AF1, HIRA, COL7A1, C1R, TSC22D1, HMGCS2, GANAB, CLCA2, TNPO3, MS4A1, UBE2J1, PDAP1, KLF5, HMBOX1, MAPKAPK2, MT1G, SOX4, ZNF638, LAMP3, HMGCS1,
SERPINB5, STX16, SPRR2B, SCGB2A2, FCGR3B, SH3YL1, LRIG1, TAPBP, TBX3, AKAP12, TUBB2A, DST, CXCL12, SERPINB4, RAB13, CAPN3, LRP4, IFI27, CDK14, POF1B, IRF6, ISG20, PDXDC1, TP63, LONP2,
MARF1, TMT1A, KRT1, RHCG, SLC16A1, SYNE2, ECM1, ABAT, GAL, TMEM176B, TAF1D, PRSS21, PI3, AQP1, IGFBP2, BCL2L13, PDZK1IP1, CHN1, HSPH1, CXCL6, HSP90AA1, MT1E, RET, KRT17, IKBKE,
SEC62, HECA, ACSL1, PSPC1, TFF1, PEBP1, MACF1, TCTA, CDIPT, SPG7, S100A8, SETD5, RFTN1, SLC6A15, SPRR1A, PKP1, MT1H, MTUS1, RNF187, PRDX2, AMMECR1, LAMA3, EIF2S3, DSG3, TARBP1,
CEACAM5, MAGEA6, ALDH5A1, TCF7, TRIM29, KRT5, TAP1, NES, ITGA6, CSRP2, SEC14L1, MPHOSPH8, ERGIC2, XPO7, STAT1, PDLIM2, CDKN1A, HSPB8, GREM1, TGM2, CD81, TPP1, CEACAM6, QPCT, S100P,
JCHAIN, GSPT1, SERPINB3, KRT6A, SLC4A1, RAD23B, FOXO1, LAMP1, PGAP3, KRT16, DNAJA3, MAGEA12, LY6D, KRT6B, SGK1, S100A12, SLC2A5, SIAH2, PAX5, ELF5

Down-regulated or lower (245):
EEF1E1, TEX30, MED7, BMP4, SGMS1, ITGAE, CDCA4, NREP, EIF1AY, EVI5, SRSF3, HNMT, SDHAF1, KDM5D, DPYD, HAS2, AFP, STOML2, IQGAP2, COL11A1, NR0B1, PCP4, MLLT3, SPRY1, PLLP,
ZNF415, LOX, ELOC, TIMM22, SAC3D1, PDGFC, ASGR2, ARMCX1, ANXA4, LGR4, ADO, MS4A6A, SMYD3, FST, LSM2, CPB1, COMMD8, MRPL22, EGR2, TMEM165, RP2, AURKB, SPON1, ST18, ELN,
SCG5, BAD, KLF10, POLB, PLAC8, GPR183, BIRC5, KYNU, IFT52, CD1D, DAPK1, G0S2, NME7, MRPS10, INHBB, ADGRG2, PPP1R1A, PPT1, BCAM, IL1RAP, SAMSN1, MDFIC, FTH1, CLEC7A, NKAPD1,
VANGL1, RRAGA, CFH, ARMCX6, PCNX4, LSM1, COMP, COLEC12, MCTP1, SAR1B, GTPBP8, ITM2A, ITGB3BP, POLR2G, ASRGL1, APOBEC3G, TPSB2, PEX2, SLC30A5, CLGN, CKLF, DPYSL2, PSPH, QKI, ENPP1,
IL10RB, TIMM10, CD300A, ABCD3, GSTM3, DACT1, MUC16, ASPH, THAP1, RPA3, CRYZ, TRAPPC4, CA9, PAK1IP1, LIPA, CTSZ, EVI2A, CD86, LTBP1, SYNDIG1, PRELP, ATF1, NXT1, MED28, TLN1,
COL9A2, AKR1C3, RPS4Y1, MRPL13, RNF139, NID2, ACSL4, PROM1, CDKN2C, SGCE, KCTD14, MRTO4, RABIF, ENC1, CRIPT, TFF2, ICAM2, LY86, TREM2, SIX1, RTN3, CD1E, DLK1, IGFBP1, TMEM14A,
TPM4, PECR, SNX7, CP, NIPSNAP2, CGRRF1, ID1, SH3TC1, LPAR1, MKKS, AMIGO2, MYRF, GCHFR, SLC7A7, ZFPM2, ZSCAN18, LACTB2, KRT19, SLC25A14, GPN3, LST1, SSBP2, SELENOF, CIDEC, LAMP5,
TM4SF1, LRRC15, RBP4, CDK1, HEBP2, TBXAS1, RBP1, TMEM123, STEAP1, PTGIS, PEG3, CDKN3, MRPL48, FBLN1, VCAN, THBS1, PRDX4, SFRP4, DCTN3, GPX3, SNRPG, DOK5, TMEM14B, TLR7, EYA2,
FXYD2, SKP1, LSM6, TMEM126B, CPE, CILP, PDGFRA, AP1S2, AHR, LYPLA1, C1QBP, AKR1C2, VTCN1, SIVA1, PIMREG, IRX5, LAPTM4B, THYN1, CD48, HOXB2, SRC, PPP1CA, SPA17, HMGN4, GAS1,
CPVL, TMEM168, RBM3, WFDC2, CNPY3, NQO1, IL1R1, GRK2, NINJ2, SNRPB, MEIS1, HPGDS, POLE2, COPS4, ALDH2, GOLT1B, NSL1, AZI2, CRYBG3, METTL18
